# GSE69244 1 V 0 J147 MOUSE

Organism: Mus musculus
Source: Enrichr library RummaGEO DrugPerturbations 2025
Set type: genes differentially expressed after treatment with a drug or compound
Resource: https://rummageo.com/

Up-regulated or higher (1085):
Crmp1, Actr3, Rab26, Faah, Zfp185, Fgd4, Gpr22, Slc4a4, Ccpg1, Itpkb, Crym, Slitrk5, Crlf1, Ccdc71l, Cybrd1, Lhfpl1, Dchs1, Gna14, Nudt21, Smim15, Shisal1, Tyrp1, Shisa7, Tbata, Derl1,
Gpr101, Snrpa, Zdhhc14, Stum, Dennd2a, Foxg1, Prickle2, Arpc5, Galnt18, Nisch, Tmem114, St8sia3, Ogfrl1, Erc2, Grp, Jph4, Nsf, Rragb, Tmem106b, Rnf182, Man1a, Lsamp, Eif1b, Thbs1, Plch2,
Drd5, Rasgrf1, Ubxn4, Zswim5, Aagab, Ppp1r9b, Orai2, Fzd7, Gyg1, Camta1, Sez6l, Lats2, Phactr2, Slitrk3, Hopx, Fbxo25, Crhr2, Rem2, B3gat2, Dner, Lkaaear1, Eif3a, Inka1, Ccdc106, Krt77,
Dgkb, Vwa3b, Wnt11, Skida1, Dhx33, Spon1, Tmem150c, Tmem51, Aqp4, Cebpd, Pkp4, Fbxl7, Cdip1, Nebl, Lin7c, Crls1, Tubb2a, Chl1, Mycl, Cpt1c, Adam11, Homer2, Cpd, Stra6, Thra, Hacd2,
Wnk4, Plxna1, Hmox2, Nos1, Psme1, Adcyap1r1, Sowaha, Gal3st3, Adgrg1, Cecr2, Cab39l, Dsg2, Tmem212, Dpysl3, Thsd4, Camkk1, Srsf12, Timp2, Cabp7, Cdh2, Prdm5, Col5a2, Pygb, Cited2, Ppp3r1,
Dnali1, Hnrnpa2b1, Cpne4, Pfn1, Adgrb3, Trhr, Dbi, Ppfia4, Ube2g2, Rnf34, Il1r1, Igfbp3, Emc10, Epha7, Kcna4, Golm1, Hpca, Gabarapl2, Moxd1, Pi15, Coro2b, Spns2, Wfs1, Epha3, Rps27a,
Slc39a11, Mdga1, Ralgps2, Rps17, Cacna1h, Pdlim5, Chid1, Tmem35a, Tex2, Rpe, Thyn1, Susd6, Wdr1, Mtfp1, Gng7, Adam15, Cfap100, Lman2l, Gtf3c1, Mafa, Calm3, Gpd2, Gpbp1, Slc9a2, Cpe,
Gria1, Neto1, Actr2, Card6, Prag1, Ptp4a2, Trhde, Plpp4, Dock10, Alkal2, Tmod3, Cyth4, Stc2, Rbms3, Twf1, Kcng2, Amigo2, Il17rd, Sh3d19, Mindy3, Pls3, Tgfb2, Parp8, Prox1, Snd1,
Ttc39c, Rtl3, Rnase4, Neurod6, Mapk3, Nckap1, Cotl1, Sec23ip, Rimkla, Akap11, Arhgef25, Wipf3, Pebp1, Nrip3, Wscd1, Fstl5, Ywhab, Fam117a, Efnb3, Src, Sh3bp4, Chrm5, Arf4, Krt2, Cracd,
Ncdn, Prkce, Disp2, Fkbp1a, Smim30, Rbfox1, Cfap44, Ddn, Alg2, Rapgef2, Foxo1, Itm2c, Zbtb18, Nsmce3, Ntng1, Pkd1l3, Sost, Rap2b, Cxcl13, Kcnn3, Arl14ep, Map2k4, Klhl26, Aloxe3, Rnf2,
Rasl11a, Itgbl1, Pgrmc1, Ak5, Hydin, Skap2, Rasa1, Dgka, Tmem100, Arhgef28, Rsph4a, Sptb, Sytl4, Itpka, Sez6, Limd2, Magee2, Shisa2, Dars1, Paqr9, Nefl, Ly6h, Tug1, Celf6, Clip4,
Hpse2, Rxra, E2f3, Arsj, Rgs19, Mef2a, B3galt5, Wscd2, Napepld, Wapl, Dcakd, Epha6, Cd38, Bhlhe22, Dlg3, Idh3b, ZNF831, St18, Wdr97, Kbtbd7, Chst8, Zdhhc23, C1d, Sfr1, Anks1b,
Rybp, Rnase1, Slit3, Grhl1, Pwwp3b, Spint1, Papss2, Nrsn2, Nr2f2, Cops2, Rab2a, Prokr2, Fam13c, Sort1, Ak7, Aamp, Synpr, Best3, Fstl1, Gosr1, Matr3, Arhgap21, Tbc1d16, Tro, Ifngr2,
Slc8a1, Doc2b, Map2k1, Nt5dc3, Zfp608, Crocc2, Prelp, Hycc1, Unc5a, Fgf10, Lrrn2, Lrrn4, Cacng5, Mylk, Sema3e, Kcng1, Nr3c2, Zcchc14, Cd55, Slc41a1, Wasf1, Trpc5, Gng10, Il16, Slc25a22,
Rab8b, Znrf2, Nek10, Gatd3a, Ctnnb1, Parp1, Lhfpl2, Trps1, Prkcd, Ankrd13c, Plppr2, Mcu, Ca4, Galm, Zap70, Synj1, Ipmk, Slc35f3, Gpr12, Ccdc93, Srp14, Tspan33, Ak4, Ptpn14, Dgkg,
Frem3, Ubqln2, Clec1a, Tbkbp1, Abhd17c, Trip4, Clvs2, Anxa6, Pde2a, Htr1a, Sms, Elmod1, Slc29a4, Naaa, Pea15a, Trim35, Ier3ip1, Klhl2, Slc30a10, Pxdc1, Thap12, Sec14l2, Sstr3, Dync1i1, Ccdc170,
Lmo3, Enox1, Supt6, Avpr1b, Dr1, Baiap3, Rasd1, Kcnab2, Dpp6, Kit, Sec61g, Zcchc12, Traip, Dok4, Txnl1, Garem1, Lrrtm1, Ppid, Elavl2, Septin9, Nnat, Gpc4, Slc1a1, Frmd7, Gxylt2,
Dpyd, Pfn2, Gtf2h5, Ctr9, Brcc3, Akt3, Nsmf, Ubac2, Rrm2b, Cyb5b, Dmkn, Fam131a, Parvg, Gmnc, Flrt3, Mc4r, Arpc2, Crtc3, Rogdi, Grm5, Dnah9, Sertm1, Mcub, Cdk17, Cbl,
Syn2, Ptpru, Mmd, Dzip3, Crlf3, Ap3b2, Tomm34, Prdm8, Popdc3, Rb1, Lrrc10b, Prkcg, Tomm70a, Sparc, Cnksr2, Lrp1b, Srgap3, Cdc40, Dok6, Fam20b, Blcap, Atp2b1, Camkv, Trpc4, Eef1a1,
Tnfrsf21, Gria2, Stim2, Mctp1, Ccnd1, Spink8, Pnck, Gramd1c, Cdc25c, Lpl, Cbx3, Selenot, Fbn2, Slc39a6, Atp6v1a, Stk26, Htr1b, Shisa6, Olfml2b, Pnma8b, Il33, Pygl, Rnf128, Insig2, Fkbp14,
Pja2, Slc16a14, Klhl13, Trim71, Tmed7, Agtpbp1, Arpc4, Rtn4rl1, B3gat1, Samd11, Apoc1, Grem1, Plppr4, Adarb2, Sall2, Abca1, Csrp2, Pcdh19, Prkag2, Mims2, Cd36, Entpd6, Ybx2, Pappa, Elfn2,
Thsd7b, Cachd1, Atp1b1, Cd44, Neurod2, Krt5, Umodl1, Cacng8, Cyb5r1, Zfp706, Vit, Iqgap2, Nt5dc2, Hsd17b8, Mtch1, Gpr63, Klhl3, Plscr4, Cidea, Caly, Ca12, Nexmif, Epha5, Acp7, Arhgap12,
Grik2, Slco3a1, Mrtfa, Itm2b, Npffr1, Foxn2, Itga8, Plpp3, Fat4, Mmut, Rspo2, Akap13, Bag4, Dynll1, Hcn1, Fgf13, Hsp90ab1, Pcnx1, Aph1b, Pygo1, G3bp2, Mapk1, Igsf1, Vbp1, Synm,
Aqp11, H6pd, Nrl, Slc7a14, Col23a1, Foxo6, Mmd2, Ippk, Anp32a, Cracdl, Nrp1, Epb41l4a, Atp2b3, Nalf2, Krt1, Ccn3, Gfap, Slc9a4, Lrrn3, Trp53i13, Ccdc88c, Lingo3, Ppfia2, Nr4a3, Grin2b,
Arid1b, Clrn1, Sec14l3, Dlat, Agt, Prss35, Ppm1e, Nutf2, Cacna1c, Cplx2, Adamtsl1, Gpc1, Rpa1, Cdh9, Nell2, Carmil3, Ttc21a, Ccdc6, Mt3, Errfi1, Gabrb3, Tanc1, Sbf1, Tgs1, Cblb,
Cnrip1, Dcn, Plxna4, Prnp, Dlk1, Lgi1, Ndnf, Cyp7b1, Pja1, Washc4, Kbtbd11, Il20rb, Stpg1, Samd14, Slc4a7, Rftn1, Pde3a, Tmem47, Ppl, Sema5a, Gabrb1, Fbxo10, Adamts9, Pla2g7, Cttn,
Rcn3, Scn3b, Ctbp2, Lpar4, Fkbp8, Thbs3, Smpd3, Nr4a2, Slc5a1, Armh4, 2900026A02Rik, Clmn, Camk1d, Arhgap39, Atf6b, Cnn3, Cpne7, Nrip2, Mcm6, Alg10, Grip1, Fndc1, Pcdh1, Grm1, Dpf3,
Slc6a15, Ksr1, St6galnac5, Tcaf1, Cpne2, Cpeb4, Tmem9b, Cimip2c, Slc24a3, Cpne6, Nfib, Csnk1a1, Padi2, Lmln, Pptc7, Pak3, Efna3, Celf2, Cct5, Hspa12a, Cadm1, Arhgef26, Ehd1, Sec24d, Necab2,
Romo1, Cnih2, Nectin4, Ppp4r4, Dnal1, Adamts14, Tunar, Arpc3, Psip1, Fgfr1, Anxa11, Arhgap6, Unc5c, Dscaml1, Ogfod1, Wnt5a, Bcl9, Sdcbp, Cdc42bpg, Htr4, Ryr3, Grin2a, Prdm16, Dock4, Ptma,
Cacna2d3, Ndst4, Npy2r, Tspan12, Zer1, C1ql2, Raver2, Klk8, Tcaim, Tll1, Ptpra, Abr, Hs3st4, Jak1, Tenm1, Jph1, Rab9b, Focad, Tacc2, Cct2, Dpy19l3, Celf3, Adamts1, Card10, Cnot12,
Nrp2, Fbxo21, Lgr6, Ppp1r14c, Upk1b, Col11a1, Rgs14, Chd3, Cables2, Arhgef9, Atp2c1, Uhmk1, Phax, Slc14a1, Tmem255a, Ahi1, Maml2, Add3, Srp72, Bcl11b, Ap3b1, Prtg, Enox2, ZNF189, Twist1,
Camk2b, Map4, Sap18, Auts2, Ptpre, Kpna4, Lrrc8d, Tgfbr3, Chrd, Tcerg1l, Iyd, Pip5k1b, Cog5, Fem1a, Lrrn1, Cdhr4, Gtf2f2, Mab21l1, Zbtb20, Dagla, Pfkl, Maged1, Ppp1r13b, Popdc1, Arpc1a,
Rab40b, Tada2b, Olfm4, Gdf10, Phf20, Tspan13, Agap3, Kctd4, Klhl5, Kcns2, Smo, Clxn, Galnt16, Gng2, Dcdc2a, Arf1, Cyfip1, Dab1, Prxl2a, Ywhae, Capns1, Bmi1, Ywhaq, Fibcd1, Ap2a2,
Hrk, Fgf11, Snx12, Twsg1, Nhsl1, Pcgf1, Amfr, Ssrp1, Ip6k2, Rpl3, Dpep1, Thumpd3, Lamb1, Mturn, Pgbd5, Ror1, Orai3, Sorbs1, Oxtr, Dbn1, Zmym3, Rasgef1a, Nedd4, Gabra5, Fermt1,
Mllt3, Ip6k1, Mas1, Akain1, Marcksl1, Gmps, Gpr155, Nsun7, Dcc, Lhx9, Sf3b3, Rab27a, Mybpc2, Slc44a5, Trpc4ap, Mmp14, Fam220a, Krt73, Pde11a, Ccnd2, Naa50, Cd109, Cacnb2, Snca, Zc3hav1,
Smoc2, Tenm3, Cdh24, Erich5, Btbd9, Mtss1, Gse1, Lmo7, Hap1, Adgrb2, Camta2, Galnt9, Tafa5, Lrrc23, Zeb2, Trim2, Cldn1, Agap2, Angptl1, Mtrr, Npdc1, Actb, Abi1, Pwwp2b, Slco2a1,
Ccbe1, Bcr, Ptpdc1, Glis3, Mfsd12, Dspp, Robo1, Cdh23, Smarca1, Trp73, Jagn1, Ghsr, Tnfaip8l3, Tcf7l2, Plagl1, Ngf, Caskin1, Stk25, Tmcc2, Sh3bp5, Ano2, Map3k20, Sphkap, Nsg2, Hspa2,
Snta1, Cap1, Vps13d, Cops9, Caln1, Jun, Sh3bgrl, Wbp11, Senp7, Gdpd2, Kcnab1, Ptk2b, Rab39b, Lct, Sntb1, Epm2aip1, Lxn, Arhgef6, Tpst1, Gnai1, Ocrl, Stac, Rpn2, Pgm1, Tgfa,
Tpbgl, Rapgef5, Tspan18, Zmynd11, Ust, Ntng2, Epha4, Arel1, Peli1, Arhgap36, Chgb, Pabpc1l2b, Tjp3, Gaa, Gabra2, Cacna1e, Icosl, Ark2c, Morf4l2, Crppa, Pou3f1, Tafa1, Rxfp3, Dennd2b, Hspa13,
Mink1, Prrt1, Dock9, Zfp516, Tmsb4x, Rph3al, Pcdh20, Polr1a, Ap2b1, Ndn, Rreb1, Gprin1, Peak1, Sptlc3, Tbc1d8b, Agfg2, Icam5, Rab10, Rerg, Crtac1, Rabgap1l, Grik4, Ehmt2, Npr3, Kctd6,
Tdo2, Myo5b, Pde9a, Lum, Neurod1, Klk10, Adamts2, Capza2, Lmo1, Slc14a2, Prkg1, Tafa2, IFI27L2, Dlg5, Wdtc1, Sipa1l3, Cald1, Usp46, Arl15, Abl2, Ehd3, Ppp3cb, Cttnbp2, Pkp2, Idh1,
Ripor2, Ctxnd1, Ypel5, Homer3, Apoe, Stk32b, Glp1r, Rab3c, Chst11, Rfx3, Ppp6c, Gnas, Nampt, Ccnjl, Cdc42se2, Gpr161, Tnxb, Ahcyl2, Chpt1, Syt17, Slc26a4, Nabp1, Hnrnpc, Galnt17, Sash1,
B3galt2, Dclk2, Cep350, Amph, Cers1, Col25a1, Rapgefl1, Rnase12, St8sia6, Ncoa1, Rev3l, Cct6a, Macroh2a1, Kctd12, Rgs12, Calb2, Gfra1, Cdhr1, Prkca, Plekhg5, Ppp1cb, Nptx1, Slc37a3, Commd8, Acsl4,
Tead1, Pck2, Fosl2, Grina, Fads2, Relb, Ppp3ca, Islr2, Arhgef17

Down-regulated or lower (1484):
6430548M08Rik, Abcb9, Abcc4, Abcc8, Abcd2, Abhd12, Abhd16a, Abhd17a, Abhd18, Abhd5, Abhd8, Abi3bp, Ablim1, Ablim2, Abtb1, Acap3, Acd, Ackr2, Acot9, Acox3, Acsl5, Acsl6, Acsm5, Acss2, Acta1,
Actl10, Actn4, Actr1b, Acvr1b, Adam19, Adam22, Adam23, Adam33, Adamtsl5, Adap1, Adarb1, Adcy2, Adcy7, Adcyap1, Adgrb1, Adgrd1, Adgrf5, Adgrl1, Adgrl2, Adra1b, Adra1d, Adrb1, Adsl, Afap1l1, Aggf1,
Agmat, Agpat3, Agrn, Ahnak2, Aifm3, Ak1, Akap7, Akt2, Aktip, Aldh1l1, Aldoc, Mak, Ank1, Ankrd16, Ankrd24, Ankrd34c, Ankrd45, Ankrd52, Ankrd9, Anks1, Ano10, Ano8, Anxa5, Aopep, Ap4s1,
Apbb1, Aplnr, Aplp2, Apold1, Aqr, Arap2, Arfgap3, Arhgap20, Arhgap10, Arhgap25, Arhgap26, Arhgap32, Arhgap33, Arhgap42, Arhgdig, Arhgef1, Arhgef10l, Arhgef15, Arhgef2, Arhgef37, Arid3c, Arid5b, Arl4c, Arl4d, Arnt2,
Arpp19, Arpp21, Arrb1, Asap1, Asb11, Asb13, Asic1, Asphd1, Astn2, Atcay, Atf6, Atg13, Atg16l2, Atg2a, Atg4c, Atg4d, Atg9a, Atl2, Atmin, Atoh7, Atp11b, Atp1a1, Atp2b2, Atp8b1, Atp8b2,
Atp9b, Atrnl1, Atxn1, Atxn7l2, Atxn7l3, Azin2, B4galt2, Baalc, Bag1, Bag6, Bbln, Bcar3, Bcl7b, Bcl7c, Bcor, Bean1, Begain, Bend6, Bhlhe40, Bicdl1, Blacat1, Blnk, Bltp3a, Blvra, Bmp3,
Bmp8a, Bmper, Boc, Bora, Borcs5, Brca1, Brinp2, Brinp3, Brsk1, Brsk2, Btbd10, Btbd8, Btn2a2, Bud31, C1qtnf4, Ca10, Ca11, Ca7, Ca8, Cabyr, Cacna1a, Cacna1f, Cacna1g, Cacna1i, Cacnb4,
Cacng2, Cacng3, Cacng7, Cad, Cadm4, Calhm2, Calm1, Camk1, Camk1g, Camk2g, Camk2n1, Camk2n2, Camkk2, Cap2, Capn2, Capn6, Cask, Casp2, Casz1, Catsperz, Cav2, Cbln2, Cbx6, Cc2d1b, Ccdc136,
Ccdc141, Ccdc15, Ccdc157, Ccdc163, Ccdc184, Ccdc22, Ccdc27, Ccdc80, Ccdc82, Ccdc9, Ccdc92b, Cckbr, Ccl19, Ccl27a, Ccn4, Ccni, Cd302, Cd34, Cdc14b, Cdc25b, Cdc42ep3, Cdc45, Cdh10, Cdh12, Cdh18,
Cdh22, Cdh4, Cdh6, Cdh7, Cdipt, Cdk16, Cdk19, Cdk2ap1, Cdk5r1, Cdk5r2, Cdk9, Cdkl1, Cdr2, Cds1, Cdv3, Cenpa, Cep104, Cep170b, Cep290, Cep43, Cep83, Cerk, Cers5, Cfap20dc, Cfap54,
Cfap69, Chchd10, Chchd6, Chd5, Chml, Chmp6, Chn2, Chrdl1, Chrm2, Chrm3, Chrm4, Chrnb3, Chsy3, Cic, Cinp, Cipc, Cish, Cited4, Ciz1, Ckb, Clasp1, Clasp2, Clcn5, Cldn12, Cldn20,
Cldnd1, Clec2l, Clip3, Clstn1, Clstn3, Cmpk2, Cnksr3, Cntn2, Cntn6, Cntnap1, Cntrob, Cobl, Coch, Col24a1, Cops3, Coro2a, Coro6, Cox5a, Cpeb2, Cplx1, Cpne5, Cpne9, Cramp1, Crh, Crhr1,
Crip2, Cry1, Csdc2, Csgalnact1, Csnk1e, Cspg5, Csrnp2, Cst6, Cstf2, Ctc1, Ctdspl, Cthrc1, Ctla4, Ctnna2, Ctnnal1, Ctnnd1, Ctnnd2, Ctsb, Cul7, Cuta, Cux1, Cux2, Cwh43, Cx3cl1, Cxxc4,
Cyb561, Cyb5a, Cyfip2, Cyp46a1, Cyrib, Cyth2, D130043K22Rik, Dab2ip, Dact2, Daglb, Dapk2, Dcaf4, Dcbld2, Dclk1, Dclk3, Dclre1a, Dcx, Ddit4l, Ddx55, Dennd11, Dennd4a, Dennd4b, Dennd5a, Dennd6b, Deptor,
Dffa, Dgat1, Cit, Hrh2, Dip2b, Dipk2a, Dkkl1, Dlg1, Dlgap3, Dlk2, Dmtn, Dnaaf11, Dnajc19, Dnajc21, Dnmt1, Dnmt3a, Doc2a, Dock3, Dok5, Dop1b, Dph3, Dpp10, Dpp3, Dpp4, Dpy19l1,
Drp2, Dpysl2, Dtl, Dtx4, Dusp14, Dusp15, Dusp22, Dusp26, Dusp3, Dusp7, Dusp8, Dvl3, Dync1li2, Dynll2, E2f1, Eef1a2, Eef2, Eef2k, Efhd2, Efna5, Efnb2, Egln1, Egln3, Ehbp1l1, Ei24, Elapor1,
Elapor2, Elavl4, Ell2, Elmo1, Elp5, Emc4, Eml1, Emx1, Eno4, Epas1, Hlf, Epb41, Epb41l3, Epb41l4b, Epha8, Ephb1, Ephb6, Ephx4, Epop, Ercc8, Erich6, Esyt1, Erf, Ethe1, Etnk2, Etv5,
Etv6, Evi5, Evl, Exoc7, Exph5, Ext1, Extl1, Extl3, Eya3, F2rl2, Fabp3, Fads1, Faim2, Fam124a, Fam131b, Fam149a, Fam163b, Fam168b, Fam20a, Fam217b, Fam219a, Fam3c, Fam43a, Fam53b, Fam78a,
Fam81a, Fam98a, Fam98c, Fap, Farp1, Fbh1, Fbxl2, Fbxo3, Fbxo31, Fbxo41, Fbxo42, Fbxo7, Fbxo9, Fbxw2, Fbxw7, Fcho1, Fgf12, Fgf14, Fgf22, Fgf9, Fhad1, Fhdc1, Fhip1b, Fhl2, Fhod3,
Fis1, Flrt1, Flrt2, Flywch1, Fmn1, Fn3k, Fnbp1l, Foxf2, Foxo3, Foxp2, Frmd3, Frmd5, Frmd6, Fscn1, Fst, Fstl4, Fut9, Fxyd1, Fxyd5, Fxyd7, Rufy3, Fzd3, Gabra1, Gabra3, Gabra6,
Gabrd, Gabrg2, Garnl3, Gatad1, Gcnt4, Gde1, Rgs16, Gfpt2, Gfra2, Ggt7, Galt, Gipc1, Gla, Glcci1, Gle1, Glis2, Glp2r, Glrb, Gls2, Glul, Gmnn, Gng13, Gnl1, Gnmt, Gnpda1, Golga7b,
Golt1a, Gp1bb, Gpatch8, Gpr137c, Gpr153, Gpr158, Gpr21, Gpr26, Gpr61, Gpr62, Gramd2a, Gramd4, Greb1, Gria3, Gria4, Grid2, Grik3, Grin1, Grip2, Grk2, Grm3, Grm8, Gsg1l, Gsk3a, Gtf2ird1,
Gucy1a1, Gucy1b1, Habp4, Haus1, Hcn2, Hdac10, Hdac7, Hdhd5, Hectd3, Hecw1, Hecw2, Heg1, Helz2, Herc3, Herc4, Herc6, Herpud1, Hes3, Hhatl, Hhipl1, Hip1, Hip1r, Hipk4, Hivep1, Hivep3,
Hjurp, Hjv, Hkdc1, Hmgb3, Hoxb5, Hr, Hrh1, Hs3st2, Hsbp1l1, Hsf4, Htatip2, Htr2a, Htr5a, Id2, Ide, Ier5, Ier5l, Ifit2, Ift27, Ift54, Igf1r, Igfbp6, Igfn1, Iglon5, Igsf21,
Igsf9b, Iho1, Il12a, Il17ra, Il1rapl1, Impdh1, Incenp, Inha, Inka2, Inpp4a, Inppl1, Insyn2a, Ints1, Ints6l, Ints7, Invs, Ipcef1, Iqsec1, Irf2bp2, Irgq, Ism1, Itgav, Itgb3, Itpr1, Jade1,
Jak2, Jcad, Josd1, Jup, Kalrn, Kash5, Kat2a, Kazald1, Kazn, Kcna2, Kcna6, Kcnab3, Kcnb1, Kcne4, Kcnf1, Kcnh1, Kcnh3, Kcnh4, Kcnh5, Kcnh7, Kcnj11, Kcnj12, Kcnj2, Kcnj4, Kcnj9,
Kcnk1, Kcnk12, Kcnk3, Kcnk4, Kcnk9, Kcnmb4, Kcnn1, Kcns1, Kcnt1, Kcnv1, Kctd1, Kctd9, KIAA1217, KIAA1549L, KIAA1614, Kif16b, Kif17, Kif1a, Kif21b, Kif23, KIF4A, Kif5a, Kif5c, Kifc2, Kitl,
Klc2, Klf6, Klhdc3, Klhdc8b, Klhl1, Krt12, Krt20, Krt80, L3mbtl1, Lama4, Lamp5, Larp1b, Lasp1, Ldhb, Ldhd, Ldlrad4, Lgi3, Lgmn, Lhfpl1, Limk1, Lin7a, Lingo4, Lmbrd1, Lmna, Lmo4,
Lmtk2, LOC728743, Lpgat1, Lrg1, Lrp3, Lrrc3b, Lrrc49, Lrrc4c, Lrrc55, Lrrc75a, Lrrc8b, Lrrcc1, Lrrk2, Lrrtm3, Lrtm1, Lrtm2, Lsg1, Lsp1, Ltbp3, Ltk, Lurap1, Ly6d, Ly6e, Lynx1, Lypd6,
Lypd6b, Lzts1, Lzts2, Lzts3, Macir, Mad2l1, Maf1, Mafb, Maml3, Man1a2, Man1c1, Map1a, Map1lc3a, Map1lc3b, Map2k3, Map3k12, Map3k5, Map3k9, Map4k2, Map6, Map7d1, Mapk10, Mapk11, Mapk12, Mapk14,
Mapk6, Mapk8, Mapk9, Mapt, Marcks, Mark1, Mark2, Masp1, Mast2, Mat2b, Mb21d2, Mbd4, Mbip, Lpcat4, Mcoln1, Mdfic2, Mdh1, Medag, Mef2c, Mei1, Melk, Mgat5, Mgat5b, Mgll, Mgst3,
Mib2, Mical3, Miga2, Mindy2, Mkrn1, Mkx, Mlip, Mllt6, Mn1, Mob1a, Mpc1, Mpl, Mppe1, Mroh1, Mrtfb, Msh2, Msrb3, Mtarc2, Mtcl1, Mtfr2, Mtus2, Muc19, Mxd1, Mxi1, Myadml2,
Mybpc1, Mybpc3, Myh1, Myh10, Myl4, Myl6b, Mylk3, Myo18a, Myo19, Myo1b, Myo1e, Myo5a, Myo5c, Mypn, Myrip, Naa60, Napa, Nat8l, Nav2, Nav3, Ncam2, Ncan, Ncapd2, Ncapd3, Ncapg2,
Ndel1, Ndrg3, Necab3, Net1, Neto2, Neu2, Neurl1b, Nfe2l1, Nfic, Ngef, Nhsl3, Niban2, Nkiras1, Nlk, Nlrc4, Notch3, Nova1, Npas2, Npas4, Npnt, Npy, Nr1d1, Nr1h2, Nr3c1, Nrep,
Nrg1, Nrgn, Nrsn1, Nrxn2, Nt5c3, Ntm, Nuak1, Nudc, Nudt4, Numb, Nutm1, Nwd2, Nxph4, Nyap2, Obsl1, Ogdhl, Olfm2, Omg, Opalin, Opn3, Oprd1, Or51e2, Orc2, Osbpl10, Osbpl1a,
Osbpl3, Osbpl5, Osgep, Otof, Otud3, Otx1, Ovol2, Oxnad1, Oxr1, Pacsin3, Pafah2, Pah, Pak5, Palm, Pamr1, Pank2, Paqr4, Paqr7, Pcdh10, Pcdh11x, Pcdh15, Pcdh7, Pcgf2, Pcgf5, Pcif1,
Pcp4, Pcsk1n, Pcsk2, Pcsk7, Pcyt1a, Pde4a, Pde4b, Pde4d, Pde8b, Pdgfrb, Pdp1, Pdxk, Pdyn, Pdzd11, Pdzd2, Pdzd7, Pdzrn3, Per2, Pex26, Pfdn2, Pfkm, Pfkp, Pgr, Phactr1, Pheta1,
Phf21b, Phf24, Phlda3, Phlpp2, Phospho1, Phyh, Pi4ka, Pigz, Pik3ca, Pik3r1, Pik3r6, Pink1, Pip5k1c, Pip5kl1, Pitpna, Pitpnm1, Pitpnm3, Pkig, Pkn1, Pak1, Pknox2, Pla2g4e, Plaat1, Plbd2, Plcb4, Plcd1,
Plcd3, Plcl2, Plcxd1, Plcxd2, Pld3, Plec, Plekha5, Plekha6, Plekhm2, Plekho1, Plk3, Plxdc1, Plxnd1, Pmepa1, Pnma8c, Pnpla1, Podxl, Podxl2, Pogk, Polg, Polr1b, Rbp4, Pomgnt1, Pop5, Pou3f2,
Pou6f1, Ppard, Pparg, Ppfia3, Ppfibp1, Ppip5k1, Ppip5k2, Ppm1a, Ppm1k, Ppm1l, Ppme1, Ppp1r16a, Ppp1r37, Ppp1r9a, Ppp2r2c, Ppp4r1, Pradc1, Prcp, Prex1, Prickle1, Prkaa2, Prkacb, Prkar1b, Prkar2b, Prkcb,
Prkcz, Proca1, Prom1, Proser2, Prr16, Prrg3, Prxl2b, Psat1, Ptchd1, Pten, Ptgfrn, Ptk2, Ptp4a3, Ptpn23, Ptpn5, Ptprb, Ptprd, Ptprk, Ptprm, Purb, Pvalb, Pxk, Pygm, Qtman, R3hcc1,
R3hdm1, R3hdm2, Rab11fip4, Rab11fip5, Rab31, Rab33a, Rab6b, Racgap1, Rad51d, Radil, Rai14, Rai2, Ralgapb, Ralgps1, Raly, Ramp3, Rangap1, Rap1gap, Rap1gap2, Rap1gds1, Rapgef1, Rapgef4, Raph1, Rasal2, Rasgef1b,
Rasgef1c, Rasgrf2, Rassf3, Rbbp8, Rbfox3, Rbm24, Rbm33, Rbpj, Rcan2, Reep2, Rell1, Rell2, Retreg2, Rfx7, Rgs11, Rgs20, Rgs4, Rgs6, Rgs7, Rhebl1, Rhobtb1, Rhobtb2, Rims1, Rims2, Rims3,
Rims4, Rassf4, Cck, Rnaseh2b, Rnasel, Rnd1, Rnd2, Rnf130, Rnf144a, Rnf144b, Rnf152, Rnf169, Rnf208, Rnf220, Rnf227, Rnf228, Rnf24, Rnf38, Rnf39, Robo3, Rora, Rorb, Rp9, Rpain, Rpap1,
Rph3a, Rpp25, Rps6ka2, Rps6ka3, Rps6kc1, Rragd, Rskr, Rspo1, Rtel1, Rtkn, Rtl5, Rtn2, Rtn4r, Rubcn, Rufy2, Rusc1, Rusc2, Rxfp2, Rxrb, Cabp1, S1pr1, Samd10, Samd4, Satb1, Satb2,
Scg5, Scn1a, Scpep1, Scrn1, Scrt1, Scyl1, Sdk2, Sec16b, Sel1l3, Selenon, Sema3a, Sema3c, Sema4a, Sema6a, Sema7a, Septin11, Septin4, Septin5, Septin6, Septin7, Septin8, Serinc3, Serpini1, Sesn3, Sestd1,
Sfrp1, Sfrp4, Sgcz, Sgk3, Sgpp2, Sgsm3, Sgtb, Sh2d3c, Sh3bp1, Sh3bp5l, Sh3glb1, Sh3tc2, Shd, Shfl, Shisa4, Shisa5, Shroom2, Siae, Sigmar1, Sirpa, Sirt7, Skp2, Sla2, Slbp, Slc10a1,
Slc12a5, Slc12a6, Slc13a5, Slc18a3, Slc20a1, Slc22a23, Slc23a2, Slc25a37, Slc26a8, Slc27a4, Slc2a13, Slc2a8, Slc30a2, Slc30a3, Slc30a4, SLC35E2B, Slc35f6, Slc39a10, Slc43a2, Slc48a1, Slc4a11, Slc4a3, Slc60a1, Slc66a1, Slc6a8,
Slc7a6, Slc9a5, Slc9a9, Sltm, Slx4, Smad1, Smad7, Smarca2, Smarcc1, Smarcd1, Smg5, Smg9, Smim1, Smim13, Smim43, Smpd4, Smpdl3a, Snap25, Sncb, Sntg1, Sorbs2, Sorcs1, Sowahb, Sox6, Spag5,
Spag9, Sparcl1, SPATA31F1, Spats2l, Spire1, Spmap2, Spns1, Spred1, Spsb3, Sptssb, Srcin1, Srpk1, Srpk2, Srrm2, Ssmem1, Sstr2, St6gal2, Stac2, Stard10, Stard8, Stat4, Stat5b, Stat6, Stk11ip, Stk17b,
Stk32c, Stk35, Stmn1, Stmn4, Stmp1, Stox1, Stradb, Strbp, Stx1a, Stx1b, Stxbp1, Suds3, Sult4a1, Sun1, Sun2, Susd2, Susd5, Suv39h2, Sympk, Syn1, Syndig1, Synj2, Synpo, Syt12, Syt16,
Syt2, Sytl1, Sytl2, Tac2, Tac4, Tacc1, Tagln3, Tanc2, Tango2, Tbc1d17, Tbc1d2b, Tbc1d30, Tbc1d9, Tbr1, Tbx21, Tcap, Tcea2, Tcf19, Tcf25, Tcof1, Tctn3, Tecpr2, Tecr, Tecta, Tef,
Tek, Tesk2, Tex53, Tfcp2l1, Tgm3, Them6, Thrb, Tiam2, Tlcd1, Tlcd3b, Tlcd4, Tle2, Tle6, Tlk1, Tm6sf1, Tm9sf4, Tmem121b, Tmem132a, Tmem132d, Tmem145, Tmem14a, Tmem151a, Tmem164, Tmem178, Tmem191,
Tmem196, Tmem198, Tmem200c, Tmem218, Tmem240, Tmem245, Tmem25, Tmem250, Tmem38a, Tmem44, Tmem62, Tmem65, Tmem88, Tmem97, Tmod1, Tmtc1, Tnfrsf11a, Tnk2, Tnnc1, Tnnt1, Tns4, Tollip, Tom1l1, Tom1l2, Tpd52,
Tppp, Trabd2b, Trafd1, Trim37, Trim66, Trmt1, Trp53inp2, Trpc3, Trpm4, Trpv6, Tsc1, Tshz1, Tshz3, Tsks, Tsnax, Tspan11, Tspan14, Tspan17, Tspan5, Tspan7, Tspoap1, Ttbk2, Ttc39b, Ttc7b, Ttc9,
Ttc9b, Ttl, Ttll1, Ttll10, Ttll7, Ttyh1, Ttyh3, Tubb4a, Tut4, Twf2, Tyro3, Uap1, Ube2h, Ube2m, Ube2o, Ubl5, Ubl7, Ubqln4, Ubxn11, Uck2, Ulk1, Ulk3, Unc13b, Urb1, Usp13,
Usp28, Usp32, Usp36, Usp4, Usp43, Usp49, Usp6nl, Usp7, Uspl1, Utrn, Uvrag, Vamp1, Vasn, Vcpkmt, Vegfa, Vegfb, Vip, Vipr1, Vmp1, Vnn1, Vopp1, Vps8, Vps9d1, Vsig2, Vsnl1,
Vti1b, Vwa5b2, Vwa8, Vxn, Wdfy4, Wdr45, Wdr83, Wdr90, Wipf2, Wnk2, Wnt10a, Wnt10b, Wnt4, Wnt9a, Xaf1, Xirp2, Ybx3, Ypel3, Ypel4, Zbed4, Zbtb17, Zbtb34, Zbtb47, Zbtb7c, Zc3h18,
Zc3h7b, Zdhhc1, Zdhhc16, Zdhhc21, Zdhhc22, Zdhhc3, Zdhhc8, Zdhhc9, Zfp2, Zfp239, Zfp365, Zfp367, Zfp385a, Zfp488, Zfp574, Zfp661, Zfp703, Zfp827, Zfr2, Zfyve28, Zfyve9, Zglp1, Zmat3, Zmiz2, ZNF23,
ZNF25, ZNF7, Znfx1, Znrf1, Zyx

Study: GSE69244
